Gene list: estrogen (estradiol) + tamoxifen GSE26459 mcf7:46
Species: Homo sapiens
Database: Enrichr library MCF7 Perturbations from GEO
Study: GSE26459
Set type: genes differentially expressed in MCF7 cells after a perturbation
Resource: http://www.ncbi.nlm.nih.gov/geo/

Up-regulated or higher (223):
KRT13, SH3BP5, SORT1, DCAF6, RPL23A, NRIP1, STIP1, FTL, MANEAL, FTH1P5, MT-CO1, TSKU, ERH, BCAS3, GSTM3, COX8A, LINC00520, KPNA2, SEPTIN9, MRPS33, ADAM15, MT-ND2, LINC01588, COX7A2, LOC440434,
IGFBP2, POLR2J, NONO, BANF1, CHMP1B, PSMB5, ARHGDIA, RPS21, ADO, ALYREF, YBX1, PAK4, SNHG1, RPL31, NBPF15, DCTPP1, TRMT112, RPS27A, SEC61A1, RPL3, KCNK6, DNAJA3, RPS13, FDFT1, SCD,
DDX21, MT-ATP6, DHCR7, RPS5, TUBA1C, PPIA, NME1, NHP2, HSPB8, SYBU, ETNK2, HSPA8, TSPYL5, RPL7A, PTGES, SRM, FADS1, DANCR, HNRNPA3, PPP2R1A, CEBPB, RPS24, ARMCX6, ACTB, AAMP,
TPBG, RPL37A, RAD51C, CAPZA1, AP3S2, RPLP0P6, ATF4, YWHAZ, TMEM164, RPS2, MYL12B, RPL11, CKS2, HLA-DRB1, AHSA1, LY6E, MREG, RPL26, RPN1, ALDOA, SLC22A5, COX7B, SLC7A5, GAS5, ALDH3B2,
EEIG1, RPL38, TMBIM6, KIF12, SPINT2, LDOC1, NHERF1, CA12, BAG1, UBC, TFF1, RPL41, FKBP4, FASN, CLK2, ARF3, S100A14, INSIG1, EIF3H, MVD, ALDH4A1, CYP51A1, S100A13, SFN, VPS25,
FAM32A, MYC, TSEN34, PPM1E, GNAS, STC2, PPIF, IER3, TSC1, RPL14, CFL1, LYAR, KRT18, ARHGEF26, SRSF2, PEBP1, ZNF706, SIAH2, EEF1G, GAPDH, CKMT1A, IGFBP4, FHL2, B4GALT1, C19orf53,
M6PR, BAG3, MZT2B, RPLP0, PFDN6, CCT3, TSG101, SET, MT2A, DARS1, MT-ND4, STARD10, TNPO2, SPATA20, KRT8, STRA13, PPT1, RPS14P3, TIPARP, SUB1, ANXA7, RPL36A, MEA1, DNAJA1, RPL9,
BEX3, ARPC2, CSRP1, RETREG1, ARMCX3, PRELID1, UBA52, PSMG2, BSG, ACLY, CHCHD2, XBP1, RPL35, DNPEP, MLPH, MT-CO2, TUBA1B, SULF2, HSPA1B, SLC38A2, ENSA, RPS19, PFN1, CDK5RAP3, HSD17B7,
RPL32, NDUFB9, CISD1, MT-ND3, RPL8, TM7SF2, NBPF9, NDUFB11, TPD52L1, RPS16, PSMD4, RPL4, S100A16, HLA-DRB5, ITPK1, DNTTIP2, UQCRQ, TRAPPC1, SLC25A39, HNRNPA2B1, TMEM183BP, RPS18, NEK7

Down-regulated or lower (377):
ACTA2, ACTBP9, ACTG1, ACTG2, ADIPOR2, ADRM1, AGO2, AGR2, AHCY, AK4, AKT1, ANP32B, ANXA2, AP1S1, ARFIP2, ARL6IP5, ARPP19, ATG101, ATIC, ATP1A1, ATP1B1, ATP5F1B, ATP5MG, ATP6V0C, BAG6,
BAMBI, BASP1, BCAP31, BCAR3, BCAS2, BCL3, BOLA1, BRIP1, BTBD1, BTF3, BZW1, C8orf82, CAPZB, CCDC6, CCT6A, CCT7, CCT8, CD164, CD24, CD63, CD81, CD9, CDH3, CEP15, CIB1,
CLDN3, CLEC3A, CLIC1, CLIC4, CLTC, CLU, CMTM4, COMT, CORO1B, COX4I1, COX6A1, COX6B1, COX6C, CRABP2, CRYBG1, CSDE1, CTDSP1, CTNNA1, CYREN, DCPH1, DDIT4, DDR1, DEGS1, DHCR24, DHX15,
DHX36, DHX40, DHX9, DKK1, DNAJC1, DSTN, DSTNP2, DUSP2, EBP, ECHS1, EEF1A1, EEF1A1P9, EEF1A2, EEF1B2, EEF1D, EEIG2, EFHD1, EFNA1, EIF1, EIF3CL, EIF4B, EIF4G1, ELOC, ENO1, EPCAM,
EPPK1, EPR1, ERGIC1, ETFA, FAM107B, FBL, FIBP, FLNA, FOXA1, FTO, G6PD, GABARAP, GALNT1, GATA3, GCSHP5, GDI2, GET1, GGCT, GLO1, GNB1, GNB2, GOLPH3, GPX4, GRB2, GTF2IP1,
GTF3A, H2AC19, H2AZ1, H2BC12, H3-3B, H3P6, HACD3, HDGF, HEBP1, HERC2, HIGD2A, HILPDA, HMGB1, HMGN1, HMGN2, HNRNPA1, HNRNPH1, HSBP1, HSP90AB1, HSPB1, HSPD1, HSPE1, IAH1, ID1, ID2,
ID3, IDH1, IFI30, IMP3, IMPDH1, IMPDH2, IRF2BPL, JUP, KGD4, KIF5B, LAPTM4B, LDHA, LGALS3, LOC100505497, LRATD2, LSM4, LXN, LYPD3, LYPLA1, MAFB, MAL2, MALAT1, MANSC1, MB, MCM2,
MEGF9, MEST, MIF, MIR1244-3, MIR21, MORF4, MORF4L1, MRFAP1, MRPS35, MTCH1, MYADM, MYH9, MYL12A, MYL6, MYO1B, MYO5C, NAA20, NACA, NACA4P, NAP1L1, NBPF10, NBPF20, NCOA3, NDUFA12, NDUFB10,
NDUFB4, NDUFC2, NDUFS5, NDUFS6, NDUFV2, NELFCD, NFKBIA, NICOL1, NME1-NME2, NME7, NOL11, NOP53, NPDC1, NPM1, NPTN, NQO1, NUCKS1, OAT, OAZ1, PABPC1, PABPC3, PALLD, PARK7, PAWR, PCBP1,
PCBP2, PFDN4, PGK1, PHB1, PHB2, PKM, PLEKHF2, PLK2, POLR2H, PPA1, PPP1CB, PPP3CA, PPP3CA-DT, PRDX4, PRDX6, PRKAR2A, PSMA7, PSMB4, PSMB6, PSMC4, PSMC6, PSMD11, PSMD2, PSMD6, PTGES3,
PTMA, PTPA, PTTG1IP, RAB1B, RAB5C, RACK1, RASSF3, RBBP7, RCC2, REEP5, RHOA, RHOB, RLIM, RNASEK, RND3, RNF11, RNF139, RNF43, RNPS1, ROMO1, RPL10A, RPL12, RPL13, RPL13A, RPL13AP6,
RPL18AP3, RPL19, RPL21, RPL22, RPL23, RPL24, RPL27, RPL27A, RPL29, RPL34, RPL36, RPL36AL, RPL37, RPL5, RPL6, RPL7, RPLP1, RPLP2, RPN2, RPS11, RPS14, RPS15A, RPS23, RPS25, RPS28,
RPS29, RPS3, RPS6, RPS7, RPS8, RPSA, RTL8A, RTN4, RXYLT1, S100A10, S100A11, S100A6, SCRN1, SEC11A, SEMA3C, SEPHS2, SERINC5, SKP1, SLC25A5, SLC25A6, SLC39A11, SLC39A6, SLMO2-ATP5E, SNHG29, SNRPB,
SNRPD2, SNRPF, SOD1, SPPL2A, SRSF9, ST3GAL5, STARD7, STK25, STRAP, STUB1, SUMO2, SUMO3, SUMO4, SYNGR2, SYTL2, TALDO1, TCF25, TDG, TFAP2A, TFRC, TMEM147, TMEM97, TMSB10, TMSB4X, TOB1,
TOMM34, TOMM7, TOP2B, TRAPPC6A, TRIM25, TRIM28, TRIM37, TRPS1, TSTD1, TTC3, TUBB, TUBB3, TUBB4B, TUFT1, TXNIP, UBB, UBL3, UQCRFS1, USP10, VGLL4, WASHC4, WWP1, YWHAE, YWHAQ, ZMYND11,
ZNF217, ZNG1A
